Organism: Homo sapiens
Source: Harmonizome dataset LINCS L1000 CMAP CRISPR Knockout Consensus Signatures
Set type: gene perturbation
Association: gene-gene associations by differential expression of gene A following perturbation of gene B
Measurement: gene expression by L1000 assay

Increased expression (249):
SLC38A1, AMIGO2, CASP10, S100P, AQP3, LIMCH1, CD9, MBL2, SEMA3C, RTN2, SHB, PRKCZ, BMP2, GNA11, SOWAHC, DAPK1, MAP7, SIK1, LPCAT1, ACTN4, ACTC1, DACH1, LUM, AMDHD2, PMP22,
KRAS, EPS8L2, AKR1C2, KLF5, NVL, ABCC3, KAZN, TSPAN8, ASS1, PERP, CTSK, ABCG1, CREB1, JUP, MMP2, GPX3, NFATC3, SDC1, NXN, ZNF91, PHACTR2, CUX1, RIN2, PLXNB2, EFNA1,
CTNND1, ITPR3, DEGS1, RABAC1, ENC1, AGR2, EXT1, BRD4, VNN1, COL9A2, AKAP8L, KRT16, TAX1BP3, PON3, KRT7, MTCL1, WSB1, RHOBTB3, MGAT4B, NELL2, ACTA1, PXDC1, PEG3, DENND1B, PLEKHM1,
AP1M2, PTP4A3, MB, FIS1, LAMA5, HOPX, HSPB8, TAGLN, AKR1C1, EHBP1L1, SOCS1, CTSD, PDLIM3, FTH1, GAREM1, PDCD6, NAA15, CCND1, OSBPL10, TNNC2, MYO6, MN1, ZC3H12A, RAP2A, COMP,
GLS, CTSZ, NUCB1, HSD17B2, PDE10A, SREBF1, DUSP4, RIPK4, ST18, LYPD3, TUFT1, RNF167, NSMF, DGKZ, SLC16A6, KIF5B, TENT4A, SPINT2, RXRA, CEP350, COL16A1, TUBA4A, PMM2, IRS1, VPS37B,
LY6E, VAMP8, PRSS8, FST, PARP12, PPP2R5E, COL2A1, NBPF10, LRRC1, KDELR1, MEST, NEAT1, NOTCH1, SKIC2, ZNF12, SMAD7, PPL, TES, AK1, TNNC1, WASL, LTBP2, MRPS12, MAPKBP1, PLBD1,
PDPK1, ZNF331, NUAK1, SFN, CLGN, TNNI2, DLK1, TMEM45A, STAP2, DES, DKFZP586I1420, HTRA1, MFAP2, AMOTL2, PLXNA1, KRT17, PDE4D, SLCO4A1, BCAP31, SERPINB5, IFRD2, CRLF1, ESRP2, AGAP1, REEP1,
DSE, SLIT2, SLC7A5, NCOA3, CBX6, EIF1AX, RC3H2, RYBP, TOMM40, FBP1, TPSAB1, KLF13, PTGES2, PIEZO1, NAV2, ZBTB35, PDXK, CDS1, RHOD, ELN, RRBP1, TSPAN13, OSR2, ALDH3A2, CLEC2B,
QPCT, ANXA4, ABCA2, DDAH1, SBF1, EZR, KMT5B, ADCY9, CHST2, CHAC1, PLOD3, NECTIN2, DPYSL2, BTBD3, PGLS, JAG1, ZBED5, LMNA, UBE2S, ENPP1, SEPTIN10, TULP4, FAM53B, STK25, MBOAT7,
BAD, MLLT3, GSTT1, EFNB2, GPR161, EIF3B, HSPA1A, CERK, ABHD2, JUNB, SLC26A2, IL13RA2, FOXF2, TXLNA, MED13, SCUBE2, CDH3, AGRN, USP7, TOX3, CGA, TYMP, CYP26B1, RETREG1

Decreased expression (250):
GAPDH, ANXA1, SERPINA1, CXCL12, SELL, RALB, BEX1, DEFB1, CD200, PAK1, PITX3, MAL, CNN3, GATM, IGFBP5, DAXX, SYBU, MBD1, MT1HL1, TMEM255A, ACAT1, RCAN1, LTF, AGT, XPO7,
FABP5, RARRES1, GCA, AKT3, CA2, MT1E, CFI, CSTA, GRB7, CDK2, ALCAM, TSPAN7, STEAP1, CLDND1, CD40, SERPINB9, MT1H, ALDH1A1, LY86, MT2A, CLNS1A, CXCL8, RPS17, SLC16A1, MEN1,
RPS26, HBB, UCHL1, FGG, SERPINE2, BTG3, GLUL, LMO2, CD36, ARID4A, NTS, CDH2, TCN1, MMP1, SRGN, TNC, STXBP6, FGB, ATP5PD, PLSCR1, RGS4, MS4A3, DDX11, SERPINB2, IFI16,
UBE2A, MT1X, VCAN, TADA2A, MNDA, EAPP, BCL2A1, LRIG1, OXTR, CD93, ADAM19, ST3GAL6, GLOD4, AZIN1, MYO1C, GLUD1, CNOT4, LSM5, F3, MT1G, GLUD2, EIF1AY, ADIRF, APOC2, STK17A,
AQP9, ALB, CCR7, RPL36, TRIM22, FLT3, GGH, TSPAN3, PLEK, MARCKS, SDHD, POLE2, ELANE, RSL24D1, NID1, GREB1, PTDSS1, HOXB7, MAP2K6, LXN, C1orf54, MSX1, IGFBP2, ANG, AKAP7,
OLFML3, ATP6V1H, GRIA2, XBP1, UQCRB, LCP1, RUBCNL, S100A9, HLA-F-AS1, IMPDH2, EIF4B, HILPDA, AMACR, PSMB3, COMMD10, ZFP36L2, SEC14L1, PCTP, CLU, NME4, RNASE2, MT3, RPL14, KIFAP3, S100B,
GBA1LP, GMFG, PRKCA, UGT2B28, ESD, NIBAN1, COL5A2, C3, CPOX, GSTO1, CD59, RBMX, TFF3, CTNNA2, CTSG, DPYD, LMCD1, BBOX1, S1PR1, NCAPD3, PHLDA1, IFI27, NUDT21, HOXB2, SRSF1,
PCYOX1L, RWDD3, AGTR1, PEA15, SLC4A1, CDKN2C, ALOX5, SAP30BP, APOH, NCK1, SATB2, EGR3, SCGB2A1, COX4I1, VTN, ANXA2P2, CRIP1, COX5B, NTRK2, PFDN5, MYB, KRT5, MAP4K4, ARL3, SERPINB1,
THYN1, ATP5MC2, SH3GLB1, KHDRBS3, HLA-DOB, TXNL1, CLDN10, MPP1, MRPL19, PCLAF, RUNX3, CEP170, LAMP3, BAMBI, ATG3, SLC4A4, EEF1AKMT3, SLC15A2, ABHD10, HEY1, CYP1B1, APLP2, TCEA1, LINC00623, AREG,
LPXN, ATP6V1B2, AGPS, HPX, FOXJ2, MTARC2, BMAL1, CLEC11A, ME2, SLC5A6, MICB, TNFAIP6, JPT1, ANPEP, CAST, COX7B, NOLC1, BCAT1, MDFIC, BST1, ZC3H13, HBD, B3GNT2, ADH1C, CDK14

Gene list: GUK1
guanylate kinase 1. The protein encoded by this gene is an enzyme that catalyzes the transfer of a phosphate group from ATP to guanosine monophosphate (GMP) to form guanosine diphosphate (GDP). The encoded protein is thought to be a good target for cancer chemotherapy. Several transcript variants encoding different isoforms have been found for this gene. [provided by RefSeq, Jun 2011] (NCBI Entrez Gene Database, 2987)
Link: https://ncbi.nlm.nih.gov/gene/2987
